# CPC001 HA1E 6H-halcinonide-10.0

Organism: Homo sapiens
Source: Enrichr library LINCS L1000 Chem Pert
Set type: genes differentially expressed after treatment with a drug or compound
Resource: https://clue.io/

Up-regulated or higher (56):
ABHD2, ALOX5AP, ARHGAP12, ARSD, ASH1L, ATP5F1D, ATP6V0A1, CAPN1, CASP6, CDC14B, CTBP2, CYP1A2, CYP2E1, DNMT1, ENPP1, ERC2, IFNGR1, IL17RC, KDM6A, LAP3, LGI1, LMX1B, MAB21L1, MLNR, NPDC1,
NPHP4, OR10J1, PLP1, PLS3, PLXDC1, PLXNA1, PODXL, POLR3F, PRCP, PRX, PTPRA, RFPL2, RFX1, RPL18, SERPINB13, SIKE1, SLC22A1, SLC38A7, SLC3A2, SNAPC3, SOD2, SPINK2, SPN, SPPL2B, SQLE,
SRC, SRGN, SSTR3, STUM, TRIM13, ZSCAN32

Down-regulated or lower (38):
ADCY2 ANKRA2 CHD7 ABCG1 PPIG ARFRP1 PRKAR1A GOLPH3 TMEM109 ASPH CPS1 CARMIL1 GOLGA2 ARID1A AHSA1 ARPC4 CHRNB1 ARHGAP4 HCN2 TGFB2 TAOK2 ATP4B ZSCAN12 NOTCH1 CYP4F11
DCUN1D4 RGS2 CPS1-IT1 BCLAF1 CLPP ABCA5 CLEC4M GYG2 CDKN2A ARHGAP15 GYS1 CLDN7 EPB41L1
